Organism: Homo sapiens
Source: Harmonizome dataset Carcinogenome Chemical Perturbation Carcinogenicity Signatures
Set type: small molecule perturbation
Association: gene-small molecule perturbation associations by differential expression of gene following small molecule perturbation
Measurement: gene expression by L1000 assay

Increased expression (43):
- DHX29 (DExH-box helicase 29)
- CARMIL1 (capping protein regulator and myosin 1 linker 1)
- MYBL2 (MYB proto-oncogene like 2)
- PLCB3 (phospholipase C beta 3)
- INPP4B (inositol polyphosphate-4-phosphatase type II B)
- MSRA (methionine sulfoxide reductase A)
- CIAO3 (cytosolic iron-sulfur assembly component 3)
- STIMATE (STIM activating enhancer)
- CBR3 (carbonyl reductase 3)
- LCN2 (lipocalin 2)
- KIF14 (kinesin family member 14)
- MAP7 (microtubule associated protein 7)
- IKZF1 (IKAROS family zinc finger 1)
- MAP3K4 (mitogen-activated protein kinase kinase kinase 4)
- CYCS (cytochrome c, somatic)
- C2CD2 (C2 calcium dependent domain containing 2)
- TIAM1 (TIAM Rac1 associated GEF 1)
- ARID4B (AT-rich interaction domain 4B)
- HOXA10 (homeobox A10)
- MYLK (myosin light chain kinase)
- STOM (stomatin)
- CEP57 (centrosomal protein 57)
- GPER1 (G protein-coupled estrogen receptor 1)
- TEX10 (testis expressed 10)
- EPHA3 (EPH receptor A3)
- PSPN (persephin)
- CHEK2 (checkpoint kinase 2)
- PBLD (phenazine biosynthesis like protein domain containing)
- A4GALT (alpha 1,4-galactosyltransferase (P1PK blood group))
- LHX6 (LIM homeobox 6)
- PACSIN3 (protein kinase C and casein kinase substrate in neurons 3)
- CYP2W1 (cytochrome P450 family 2 subfamily W member 1)
- GIPC2 (GIPC PDZ domain containing family member 2)
- CHN1 (chimerin 1)
- ADRA2B (adrenoceptor alpha 2B)
- SLC17A1 (solute carrier family 17 member 1)
- SDK2 (sidekick cell adhesion molecule 2)
- MORN1 (MORN repeat containing 1)
- TUBA8 (tubulin alpha 8)
- NUDT9 (nudix hydrolase 9)
- TRAM2 (translocation associated membrane protein 2)
- BAMBI (BMP and activin membrane bound inhibitor)
- SLC13A1 (solute carrier family 13 member 1)

Decreased expression (24):
CCNB2, COG2, SLC7A5, ZNF586, ZDHHC6, HSD17B11, CDC20, STUB1, SLC35F2, TRIB3, HMG20B, TXNDC9, IARS2, MAP4K4, RFC2, SPAG4, CCDC86, MAPK13, AZGP1, CTNND1, OXA1L, HMOX1, TOMM70, DVL3

Gene set: CRCGN014_HEPG2_3H:D12
dimethyl terephthalate 40.4 um perturbation at 3 h in HEPG2 (Carcinogenome)
